CPC020 A549 6H-mefloquine-10.0
Homo sapiens, Enrichr library LINCS L1000 Chem Pert

Set type: genes differentially expressed after treatment with a drug or compound
Resource: https://clue.io/

Up-regulated or higher (91):
- ABCD3 (ATP binding cassette subfamily D member 3)
- ACYP2 (acylphosphatase 2)
- AHCYL2 (adenosylhomocysteinase like 2)
- AICDA (activation induced cytidine deaminase)
- ALDH6A1 (aldehyde dehydrogenase 6 family member A1)
- AMZ2 (archaelysin family metallopeptidase 2)
- APBB2 (amyloid beta precursor protein binding family B member 2)
- APRT (adenine phosphoribosyltransferase)
- ARHGAP28 (Rho GTPase activating protein 28)
- ARHGAP32 (Rho GTPase activating protein 32)
- ARHGAP33 (Rho GTPase activating protein 33)
- ARPC2 (actin related protein 2/3 complex subunit 2)
- ASPH (aspartate beta-hydroxylase)
- ATP1B2 (ATPase Na+/K+ transporting subunit beta 2)
- ATP5MG (ATP synthase membrane subunit g)
- BAZ1B (bromodomain adjacent to zinc finger domain 1B)
- BCR (BCR activator of RhoGEF and GTPase)
- BHMT (betaine--homocysteine S-methyltransferase)
- BMP3 (bone morphogenetic protein 3)
- BOP1 (BOP1 ribosomal biogenesis factor)
- BRD7 (bromodomain containing 7)
- C5 (complement C5)
- CA12 (carbonic anhydrase 12)
- CAPN10 (calpain 10)
- CASP6 (caspase 6)
- CBLB (Cbl proto-oncogene B)
- CD44 (CD44 molecule (IN blood group))
- CLEC7A (C-type lectin domain containing 7A)
- CNNM3 (cyclin and CBS domain divalent metal cation transport mediator 3)
- CORIN (corin, serine peptidase)
- CRTAP (cartilage associated protein)
- DEXI (Dexi homolog)
- DHTKD1 (dehydrogenase E1 and transketolase domain containing 1)
- DOK4 (docking protein 4)
- DOP1A (DOP1 leucine zipper like protein A)
- DPM3 (dolichyl-phosphate mannosyltransferase subunit 3, regulatory)
- EIF5A (eukaryotic translation initiation factor 5A)
- ERG28 (ergosterol biosynthesis 28 homolog)
- FKBP1A (FKBP prolyl isomerase 1A)
- FN1 (fibronectin 1)
- FOXG1 (forkhead box G1)
- GATA3 (GATA binding protein 3)
- GDI2 (GDP dissociation inhibitor 2)
- GNRHR (gonadotropin releasing hormone receptor)
- GTF2E2 (general transcription factor IIE subunit 2)
- HBB (hemoglobin subunit beta)
- HEMK1 (HemK methyltransferase 1, mitochondrial release factors N(5)-glutamine)
- JAK3 (Janus kinase 3)
- KLC2 (kinesin light chain 2)
- KLHL21 (kelch like family member 21)
- KXD1 (KxDL motif containing 1)
- LHX1 (LIM homeobox 1)
- MAP3K12 (mitogen-activated protein kinase kinase kinase 12)
- MBNL2 (muscleblind like splicing regulator 2)
- NRF1 (nuclear respiratory factor 1)
- NUP153 (nucleoporin 153)
- PAX8 (paired box 8)
- PLXDC1 (plexin domain containing 1)
- PLXNA1 (plexin A1)
- PODXL (podocalyxin like)
- POLR1HASP (POLR1H antisense, pseudogene)
- PSG3 (pregnancy specific beta-1-glycoprotein 3)
- PTK2B (protein tyrosine kinase 2 beta)
- RBFOX1 (RNA binding fox-1 homolog 1)
- REX1BD (required for excision 1-B domain containing)
- RFX1 (regulatory factor X1)
- RNASEH2A (ribonuclease H2 subunit A)
- RNF34 (ring finger protein 34)
- RPL18 (ribosomal protein L18)
- SATB1 (SATB homeobox 1)
- SIKE1 (suppressor of IKBKE 1)
- SLC22A1 (solute carrier family 22 member 1)
- SLC30A10 (solute carrier family 30 member 10)
- SLC38A6 (solute carrier family 38 member 6)
- SLC3A2 (solute carrier family 3 member 2)
- SMYD3 (SET and MYND domain containing 3)
- SNCA (synuclein alpha)
- SSTR3 (somatostatin receptor 3)
- TALDO1 (transaldolase 1)
- TANC2 (tetratricopeptide repeat, ankyrin repeat and coiled-coil containing 2)
- TWF2 (twinfilin actin binding protein 2)
- ZC3H7B (zinc finger CCCH-type containing 7B)
- ZNF783 (zinc finger protein 783)
- ZNF839 (zinc finger protein 839)
- ZNF93 (zinc finger protein 93)
- ZNHIT1 (zinc finger HIT-type containing 1)
- ZNHIT2 (zinc finger HIT-type containing 2)
- ZPBP (zona pellucida binding protein)
- ZRSR2 (zinc finger CCCH-type, RNA binding motif and serine/arginine rich 2)
- ZSCAN12 (zinc finger and SCAN domain containing 12)
- ZYX (zyxin)

Down-regulated or lower (50):
- TES (testin LIM domain protein)
- CHRNG (cholinergic receptor nicotinic gamma subunit)
- APOC1 (apolipoprotein C1)
- GM2A (ganglioside GM2 activator)
- H2BC8 (H2B clustered histone 8)
- PGAM1 (phosphoglycerate mutase 1)
- TM4SF1 (transmembrane 4 L six family member 1)
- ABR (ABR activator of RhoGEF and GTPase)
- PHKA1 (phosphorylase kinase regulatory subunit alpha 1)
- FAM149B1 (family with sequence similarity 149 member B1)
- MTMR7 (myotubularin related protein 7)
- NBR1 (NBR1 autophagy cargo receptor)
- FSD1 (fibronectin type III and SPRY domain containing 1)
- HTR5A (5-hydroxytryptamine receptor 5A)
- CXCR4 (C-X-C motif chemokine receptor 4)
- MEIS3P1 (Meis homeobox 3 pseudogene 1)
- LILRA2 (leukocyte immunoglobulin like receptor A2)
- ATP1B1 (ATPase Na+/K+ transporting subunit beta 1)
- ADAMTS7 (ADAM metallopeptidase with thrombospondin type 1 motif 7)
- ACLY (ATP citrate lyase)
- ABHD2 (abhydrolase domain containing 2, acylglycerol lipase)
- REEP4 (receptor accessory protein 4)
- SHB (SH2 domain containing adaptor protein B)
- TAF1A (TATA-box binding protein associated factor, RNA polymerase I subunit A)
- TIMP3 (TIMP metallopeptidase inhibitor 3)
- KCNMA1 (potassium calcium-activated channel subfamily M alpha 1)
- WASHC4 (WASH complex subunit 4)
- USP6NL (USP6 N-terminal like)
- RAD50 (RAD50 double strand break repair protein)
- EDEM1 (ER degradation enhancing alpha-mannosidase like protein 1)
- REEP5 (receptor accessory protein 5)
- MPZL1 (myelin protein zero like 1)
- MYH10 (myosin heavy chain 10)
- COPZ1 (coat protein complex I subunit zeta 1)
- FAM153A (family with sequence similarity 153 member A)
- LIN7A (lin-7 cell polarity scaffold A)
- NR0B2 (nuclear receptor subfamily 0 group B member 2)
- LRP10 (LDL receptor related protein 10)
- RAE1 (ribonucleic acid export 1)
- AGPAT1 (1-acylglycerol-3-phosphate O-acyltransferase 1)
- MAP2K2 (mitogen-activated protein kinase kinase 2)
- IL13RA1 (interleukin 13 receptor subunit alpha 1)
- SNX11 (sorting nexin 11)
- NCR3 (natural cytotoxicity triggering receptor 3)
- MYCBP2 (MYC binding protein 2)
- NR0B1 (nuclear receptor subfamily 0 group B member 1)
- RPAIN (RPA interacting protein)
- MT1G (metallothionein 1G)
- BCL6 (BCL6 transcription repressor)
- CDH6 (cadherin 6)
